Geroprotective Quercetin Premature Physiological GSE116166 1
Homo sapiens, Enrichr library RNAseq Automatic GEO Signatures Human

Study: GSE116166
Set type: genes differentially expressed between conditions of a GEO RNA-seq study

Up-regulated or higher (250):
AC013461.1, ACTB, ACTG1, ADAM19, ADAM23, ADGRA2, AEBP1, ALCAM, ANLN, ANTXR1, APCDD1L, ARF1, ARLN, ARPC5, ARSJ, ASPH, ATP13A3, BDNF, BEX3, BGN, BNIP3, C12orf75, CACYBP, CADM1, CALD1,
CALR, CCBE1, CCDC80, CCN1, CCN2, CD248, CD274, CDC42BPA, CDH6, CDKN1A, CENPF, CHSY3, CKAP4, CLDN1, CNN1, CNN3, COL11A1, COL12A1, COL1A1, COL1A2, COL3A1, COL4A1, COL4A2, COL5A1, COL5A2,
COL6A1, COL6A2, COL8A1, COPA, CPED1, CRIM1, CSPG4, CSRP2, CTHRC1, CTPS1, CTSC, CXCL12, CYB5R1, DCHS1, DDR2, DKK1, DNAJB11, DPP7, DPYSL3, DSEL, ECM1, EEF1A1, EFEMP1, EGLN1, EMILIN1,
ENO1, ENO2, EPAS1, EPB41L3, ERO1A, F2RL2, FADS2, FADS3, FAM107B, FARP1, FBLN1, FBLN5, FBN1, FBN2, FGF5, FILIP1L, FLT1, FMN2, FST, FSTL1, FSTL3, FZD7, GALNT15, GALNT2, GAPDH,
GAS6, GBP1, GNB4, HEXB, HK2, HLA-B, HMGA2, HNRNPA1, HSP90B1, HSPA5, HSPG2, IDH2, IFITM3, IGFBP3, IGFBP4, IL11, INHBA, IRS2, ITGA1, ITGA5, JCAD, KCNG1, KITLG, KLHL20, LAMC1,
LAYN, LITAF, LMAN1, LMO4, LOX, LOXL2, MAB21L2, MAFK, MASP1, MCAM, MEF2D, MKI67, MME, MXRA5, MXRA8, MYDGF, MYL9, MYLK, MYO10, MYO1B, NEK7, NEXN, NID1, NID2, NOTCH3,
NPR3, NREP, NT5E, NUCB2, OSMR, P3H2, P3H3, P4HA1, PAMR1, PCDHGB4, PCOLCE, PDCD1LG2, PDGFRB, PDIA4, PDIA6, PDK1, PEA15, PEAR1, PFDN2, PFKFB3, PFKP, PGK1, PHLDA3, PLCB4, PLEKHO1,
PLOD2, POGLUT3, PPIB, PRC1, PRRX1, PRSS23, PSG4, PSG5, PSMD2, PTPN14, PTPRF, PTPRN, PTTG1, PTX3, PXDN, QSOX1, RCN1, RCN3, RPL3, RPL37A, RPS11, RPS27, S100A4, SASH1, SCARA3,
SCUBE3, SELENOM, SEPTIN11, SERINC2, SERP1, SERPINH1, SFRP1, SIPA1L1, SLC16A3, SLC2A1, SMS, SORT1, SPARC, SRGN, SSR2, SSR3, STC1, STC2, SUGCT, SULF1, TACC1, TAGLN, TBX2, TENM3, TFRC,
TGFB2, TGFBI, TGM2, THBS1, THY1, TIMP3, TM4SF1, TMEM158, TMEM47, TMSB10, TMSB4X, TNC, TOP2A, TOX2, TPBG, TPM1, TPM3, TPST2, TRHDE, TUBA1B, TUBA1C, TUBB, TUBB6, UAP1, XYLT1

Down-regulated or lower (250):
ABCA7, AC011330.5, ACHE, ADAM12, ADGRL1, AHNAK, AHNAK2, ALDH3A2, AMOTL1, ANKRD52, ANPEP, AP000769.1, APP, ASAP2, ATP6AP2, BHLHE40, BP-21264C1.1, BSG, BX004987.1, C19orf33, C3, CALCOCO1, CAMK1D, CAPRIN2, CCDC3,
CCND2, CCNL2, CD24, CD44, CD9, CDCP1, CDH13, CDKN2A, CDKN2B, CELSR1, CERCAM, CFLAR, CHD2, CHST2, CKB, CLIC4, CLIP4, COL4A5, COL4A6, COL6A3, COLEC12, CORO2B, CPA4, CPE, CRIP2,
CSMD2, CYP1B1, DAPK1, DCBLD2, DDR1, DIO2, DNAJB1, DNER, DRP2, DSP, DUSP6, ECE1, EEF1A2, ELFN1, EMC10, ENC1, EPS8L2, EREG, EZR, F2RL1, FAM43A, FBLN2, FBXL16, FBXO2, FHL1,
FHOD1, FIBCD1, FMNL2, G0S2, GABBR1, GABRE, GATA6, GFPT2, GJA1, GLIPR1, GOLGA8B, GPRC5A, GRN, H2AC6, H2BC5, HEG1, HERC2P2, HHIP, HIVEP1, HPCAL1, HSPB6, HSPB8, HTRA1, ICAM1, ID1,
IDS, IGFBP2, IGFBP5, INA, IRAK1, IRF2BPL, ITGA2, ITGA3, ITGA8, ITGB3, ITPR3, JAG1, JAG2, JUP, KCNC4, KCNK3, KCNN4, KLHL4, KRT8, L1CAM, LAMA4, LAMA5, LAMB1, LAMB3, LAMC2,
LBH, LENG8, LGALS3BP, LIF, LIMA1, LNPEP, LRP10, LRRK1, LTBP2, LTBP3, LZTS1, MAPK8IP2, MBOAT2, MDGA1, MGAT4B, MMP14, MMP15, MN1, MOK, MT-CYB, MT-ND2, MT2A, NBL1, NCOA7, NFASC,
NIPAL2, NIPAL3, NMNAT2, NPEPL1, NTN4, OGT, OPTN, OSR1, PCSK1N, PDE1C, PEG10, PERP, PHLDA1, PHLDB2, PID1, PIP4K2C, PLA2R1, PLAT, PLEC, PLEKHA1, PLEKHG4, PLEKHG5, PLK2, PLXNA2, POSTN,
PPP1R14A, PRNP, PSAP, PTHLH, PTK2, PTMS, PTPN3, PTPRB, RAB27B, RAD50, RANGAP1, RAPH1, RARB, RDH10, RGS5, RHOB, RHOBTB3, RHOJ, S100A10, S1PR3, SACK1H, SAT1, SDK2, SEL1L3, SERPINA9,
SERPINB2, SERPINE1, SERPINE2, SESN3, SGK1, SH2B3, SH2D4A, SH3BGRL3, SH3KBP1, SH3RF2, SLC20A1, SLC3A2, SLC43A2, SLC4A7, SLC7A5, SMAD3, SMAD7, SMG9, SNED1, SORBS2, SORCS2, SOX9, SPATA20, SPINT2, SPOCK1,
SPON2, SPP1, STAT6, STRA6, SYT11, TBX18, TENM2, TENM4, TES, TFAP2C, TFPI2, THBD, TIMP1, TLL2, TMEM171, TMEM40, TMTC1, TRANK1, TRIML2, TSC22D1, TTL, UNC13A, VCAN, ZNF175, ZNF185
